Gene list: SA-97378
Species: Homo sapiens
Database: Harmonizome dataset LINCS L1000 CMAP Chemical Perturbation Consensus Signatures
Set type: small molecule perturbation
Association: gene-small molecule associations by differential expression of gene following small molecule perturbation
Measurement: gene expression by L1000 assay

Increased expression (1):
- MAP7 (microtubule associated protein 7)
